Gene set: VDR knockdown 96h A549
Species: Homo sapiens
Database: Enrichr library L1000 Kinase and GPCR Perturbations
Set type: genes differentially expressed after knockdown, knockout, mutation or overexpression of the named gene
Resource: https://clue.io/

Up-regulated or higher (300):
MAN2C1, AVIL, KCND1, GATA2, RPS23, CDKL5, LPAL2, TCL6, GLS2, GABRR1, TMEM50A, PDE6C, VPS13D, SUPT7L, C2orf68, KDM4A, RBBP6, MC2R, NSUN7, ZNF74, WRNIP1, ALK, PPP4R4, SLC67A2, LINC00574,
TP53AIP1, IFNA21, VENTXP1, OR6A2, LILRB5, MVB12B, KIF17, OR10J1, GARNL3, PHKG2, AFAP1, RPA4, MAGI1, RRH, VPS11, PVT1, TMLHE, ULBP1, GALR1, DCLK2, TBX1, GABARAPL3, EIF2AK2, KRTAP2-4, ZNF34,
GPLD1, GNL3LP1, MYO1B, RNASEH1, MYCT1, TAS2R8, SLC6A2, RCVRN, TRAV8-3, ZNF154, EEF1A1, UBE3A, THPO, B3GAT1, GJA9, RNF40, C8orf44, SLCO2B1, GRIK4, SPATA2, PLXNA1, MLN, QTMAN, MADD, LOXL1,
LINC00474, SLC38A7, RAB40A, CELF1, CCDC82, KIAA0087, LAMB4, LCAT, IDS, SCMH1, PRKN, ZNF500, PHF24, RHO, MC3R, DST, GPR45, LOC100507424, ADCY10, SUPT20H, RPS24, OR7A10, DOP1A, GABRG3, TTTY2,
COQ4, OR2B6, GNAT2, LOC282997, DIAPH2-AS1, APBB3, RPL23A, POGLUT1, TH, FAM174B, EPM2A, LINC00588, SIRT4, ZNF137P, CAPN6, BAP1, CEP104, RPL41, FETUB, CD4, CDH8, ALLC, IFNA6, LUZP1, TRAPPC12,
EXOC7, TRPM1, EXO5, LINC02249, COL19A1, AMPD3, MST1L, OR2J2, DNASE1, CPLANE2, HERC2, NR5A1, NPC1L1, TAS2R7, ADGRV1, HEPH, RPS10, CHRNB3, ZNF81, ARL15, DNAJC28, TMEM8B, DDX27, STK38, NPRL2,
ITSN2, RPLP0, DOT1L, KIDINS220, FUBP1, PDGFB, DNAH17, SENP6, KDM8, LENEP, SLC38A3, PAX3, OR2F1, PHLDB1, CTAGE1, APC, WBP4, MYF5, HES2, SLC6A20, DLC1, PAX7, C8G, KIF25-AS1, SIKE1,
PRRC2C, NUFIP1, TEP1, BTN2A1, UGT2B15, CCR9, ELMO2, GABRA4, TRGV5, NPVF, PCDH11X, SLC4A1AP, ADAM22, TGFBRAP1, PAPOLG, ADGRB3, ZZEF1, CLTC, NPFF, FAM163A, STEAP3, FAM106A, ADAM18, ZNF550, SLC25A4,
OR3A1, ZNF3, PRAMEF10, MPPED1, ZNF75D, DELE1, PRDM2, PHF20L1, LOC92249, HERC2P3, GPATCH2L, NAA60, UNC93A, PSG11, GUCY1A2, TPT1, TACR1, STEEP1, PCDH11Y, TLN2, PGS1, ZNF235, VPS13B, CNTNAP3B, KCTD13,
SP2, RPL7A, ARMCX4, KCNMB3, OPRM1, LOC100272228, KRT37, RFX3, MROH7, URB1, FBXO42, PRMT8, FGF23, PDZD7, FAM204A, KLHL20, FAN1, IVD, SPRY4, CHD9, CALCR, SLC22A13, PSMC5, C1orf50, THAP9,
TBC1D2B, TRIM29, ZSCAN32, TAS2R9, KCNJ5, IGHV5-78, B3GALT5, RORB, LRCH1, KREMEN2, SLC1A4, PPEF1, TRAPPC2, ZFYVE26, PPBPP2, KCNV1, PHKA2, TAPBP, GRIK2, TINAGL1, KRT84, DOCK9, BTNL2, PRKCH, VPS39,
SENP5, LRTM1, RNF5, KRT85, SOX18, GNRH1, RPS18, RAPSN, CCKAR, PLA2G4C, WDR33, IRGQ, PLA2R1, SIGLEC8, MAU2, TBC1D30, PRX, EGFR, C5AR2, ADPRH, WNT6, LOC100506162, DVL3, KRTAP4-7, CDKL3

Down-regulated or lower (300):
AFF3 JMJD6 U2AF2 MYBPC3 LOC100506571 PRRG2 FOXB1 RS1 FSHR TOMM22 PPIA NUP54 LOC100507284 INO80D DAZAP1 PIK3R5 PYGO1 RBMXL2 OSM MKRN7P SIRT5 ANXA2 IL4 SPPL2B RIBC2
ADAM5 NKX2-8 EIF4EBP1 RPS15A BET1L ERN2 CRYGD POLL DTX2P1-UPK3BP1-PMS2P11 NABP2 XYLB FGF6 BUD31 ADGRE3 NAA11 URB2 PAGR1 PLAAT2 ZBP1 MED18 PDX1 RMND5B GJA8 SYDE1 CYP2A7P1
NEURL1 DCAF15 CENPI PCIF1 CENPS EXOG CBX8 TUBA3C DHX34 SOX14 NF1 TRIM17 SQSTM1 ATP6V1D LOC254896 FBXL8 CCDC85B CSNK1G1 MSN CHAF1A FABP5 RXFP3 RPS6KA4 CENPM PRAMEF11
FKBP8 P2RX2 PA2G4 SBNO1 VDAC3 NAGLU LHX5 UMPS SHH SLC25A17 OR10C1 HROB ZFP64 PHC3 PLA2G3 ASIP EFNA2 STK11 RPL27 CYP2R1 KIF2C HRH3 MOS NRF1 NLE1
PFKFB4 TIAL1 RUVBL1 ARR3 ARF6 FUT7 MYRF LIMK1 FZR1 EXOSC2 CCDC70 OBP2A MAL KSR1 PRDM8 SLC5A7 TLX3 CRYBA1 RFC2 NENF CWF19L1 BMP6 FOXL1 LILRA5 IL17A
TAAR3P MCMBP MTMR8 GIPR LIG3 MYC ABCB8 LBX1 SEC23IP PDS5A MADCAM1 ZNF335 MIF CDC6 DDX23 GRIN1 PDCD1 SSTR5 ABCF2 BRF1 NCAPH2 RTEL1 ZNF143 KIR3DX1 NUP98
IRGC NUP205 TONSL UBAP2L OGFR AURKA PPP1R2C GZMM SHMT2 KIF20B COTL1 BRAF OBSCN DUS2 AMN EEF1G RBL1 RANBP1 TRAIP TEX28 ZNF771 PIGO KRT9 FLJ11710 PCDHB13
PKD2L1 BUB1 CIITA HSPB1 GRTP1 PTMS RBM19 UEVLD PRM1 SMC4 ROS1 PCDHB11 PPAN RHEB TAPT1 LILRB3 XPOT SACK1E CIRBP HCN2 PRSS23 RRP8 CHAF1B PRDM11 GTSE1
DUX4L8 RAX TRAF2 ZSCAN12 TLE1 AVL9 GRIN2D FAM66D TSEN2 CHERP NTN3 PHTF2 DDR1-DT LILRA3 RRP1 SCN2B PSPN NUP188 IL21R ABCC8 BAZ1B TAF4 ATXN2L IZUMO4 E2F1
IRF2 DYRK1B CNGB1 CCIN GPR135 FAM76A DONSON ZDHHC6 CCT8L2 WAPL LRRC61 LILRA1 ACTG1 CSTF1 MKLN1 FTL TRIM3 RNF126 RAB3IL1 SEC22A HNMT ZNHIT2 OTUD7B MUSK EIF4E
TOP3A VPS53 DDX51 GUCA1B CRACDL ZC3H7B DUS4L THAP3 ERCC6L APBB1 DKFZP434A062 HOXB3 DDX28 SLC24A1 TBX4 PDE11A SNW1 ATAD3A LOC399904 CT62 CDK7 TDRD1 ABCC9 CCHCR1 CLCF1
PCDHGA9 ANGPT4 SBF1 GABRR2 ZNF35 KCNJ14 ETV3 PPP4C SPART FGF8 PHGDH TSR1 IGHA1 CCDC106 SPG21 MTHFR RBP3 LILRA6 TTC4 RPS2P45 MKRN2 ASF1B CCDC57 TIMELESS FANCA
